# CRCGN015_HEPG2_48H:K01

Organism: Homo sapiens
Source: Harmonizome dataset Carcinogenome Chemical Perturbation Carcinogenicity Signatures
Set type: small molecule perturbation
Association: gene-small molecule perturbation associations by differential expression of gene following small molecule perturbation
Measurement: gene expression by L1000 assay

2,4-dichlorophenol 99.3 um perturbation at 48 h in HEPG2 (Carcinogenome)

Increased expression (7):
DENND2D, ANO10, ADGRE5, AP2M1, PLCB3, GADD45B, TBPL1

Decreased expression (14):
- GOLT1B (golgi transport 1B)
- DHRS7 (dehydrogenase/reductase 7)
- PROM1 (prominin 1)
- HAT1 (histone acetyltransferase 1)
- FAIM (Fas apoptotic inhibitory molecule)
- RECQL (RecQ like helicase)
- PSMD10 (proteasome 26S subunit, non-ATPase 10)
- ACVR1 (activin A receptor type 1)
- INTS13 (integrator complex subunit 13)
- MT1X (metallothionein 1X)
- ZNF107 (zinc finger protein 107)
- TRMT13 (tRNA methyltransferase 13)
- SESN1 (sestrin 1)
- PIGN (phosphatidylinositol glycan anchor biosynthesis class N)
